# COASY

Organism: Homo sapiens
Source: Harmonizome dataset LINCS L1000 CMAP CRISPR Knockout Consensus Signatures
Set type: gene perturbation
Association: gene-gene associations by differential expression of gene A following perturbation of gene B
Measurement: gene expression by L1000 assay

CoA synthase. Coenzyme A (CoA) functions as a carrier of acetyl and acyl groups in cells and thus plays an important role in numerous synthetic and degradative metabolic pathways in all organisms. In eukaryotes, CoA and its derivatives are also involved in membrane trafficking and signal transduction. This gene encodes the bifunctional protein coenzyme A synthase (CoAsy) which carries out the last two steps in the biosynthesis of CoA from pantothenic acid (vitamin B5). The phosphopantetheine adenylyltransferase domain of this bifunctional protein catalyzes the conversion of 4'-phosphopantetheine into dephospho-coenzyme A (dpCoA) while its dephospho-CoA kinase domain completes the final step by phosphorylating dpCoA to form CoA. Mutations in this gene are associated with neurodegeneration with brain iron accumulation (NBIA). Alternative splicing results in multiple isoforms. [provided by RefSeq, Apr 2014] (NCBI Entrez Gene Database, 80347)

Increased expression (249):
HSPA1A, MAFB, TGFBI, G0S2, APOD, AKR1C2, H2BC12, GADD45A, DYNLL1, SLC38A1, MAF, S100A11, AKR1C1, ANPEP, ACSL1, CYP1B1, HSPA6, MIR22HG, SMAD7, OPN3, NEAT1, FN1, AKR1C3, MT1E, IER5,
CITED2, HMOX1, PLOD2, SPINK1, STC2, TENT5A, IGFBP5, CHIC2, SERPINB2, EGR1, COL15A1, TFPI2, MT1M, SLC2A6, RBM47, CTSA, AGR2, RGS16, PLAAT3, CRYAB, H2BC5, CFB, HSPB8, IRS2, GAREM1,
SLC20A1, TPSAB1, ANKRD10, PLBD1, S100A9, MLLT11, SLC19A2, DUSP5, GNG11, CXCL8, PHACTR2, IRS1, CD55, CCNG2, CTSL, NOTCH2NLA, RIN2, NPC1, CEBPB, SKIC2, ITGAM, DKFZP586I1420, ID2, SH3BGRL3, RND3,
S100A4, TIMP1, BASP1, SLC30A1, IL6, HES1, PLIN2, SERPINA1, S100A10, TGFB1, RTN4, PERP, CRISP3, ANXA4, ANKRD12, WTAP, ZNF91, ANKRD11, TOX3, SC5D, CRISPLD2, PLK2, TPD52L1, REEP5, YBX3,
GNA11, CD14, MINK1, ELF4, GULP1, BTG2, THBS4, STK25, PRKAR2B, KMT5B, MT1G, PDLIM4, IGF2R, PKD1P1, SERPING1, NID2, VEGFA, F13A1, S100P, NBPF10, LY6E, STK26, AMOTL2, ATP1B1, TNFAIP6,
H2AC6, PNN, CST3, PLXNB2, BTG1, ZMIZ1, TSPO, PTPRE, SCG5, CEL, CHAC1, H2BC9, BRD4, MT1X, LSM5, NPY1R, NCF1C, DDR2, CEACAM6, DSP, EMP3, AGAP1, KRT18, ANGPTL4, KEAP1,
EPS8, RNF19B, IPO13, AKAP9, NOTCH2, MBNL2, ZEB2, TSC22D2, CLEC3B, CCL8, PILRB, SENP6, MBOAT7, DNAJB2, TIPARP, RAB7A, EPB41L3, DDAH1, MT1F, GADD45B, INPP4B, H1-2, MCM2, NAMPT, MAPK8IP3,
TMBIM1, GOLGA8A, NADK, UCP2, NUPR1, ECM1, MAN2C1, SLC75A1, BAG3, AHR, MID1IP1, ATXN7, TAX1BP3, DNMT1, SLC38A2, MAP1LC3B, PEG10, LGALS8, IGHMBP2, NPIPA1, LRPAP1, MOB4, RSRP1, SMPDL3A, PTGER3,
CDKN1A, XIC, JMJD1C, PICALM, FNDC3B, MMP1, RAB9A, RAMP1, XBP1, RRAGC, BSG, HTATIP2, TP53BP2, RCAN2, IGF1R, NT5E, SLIT2, LRP4, ZZEF1, NPTN, FAM110B, FGB, MYC, AHNAK, SLC7A8,
PRSS8, SPATS2L, ADGRG2, SNAI2, CBX6, PTS, IFRD1, CCNL2, TUBA4A, COL14A1, HIC2, NCKAP1, TES, APOB, NECTIN3, UBR4, USP22, ST18, ABCA8, EMP1, PPP1R1A, STC1, PXN, FCER1G

Decreased expression (249):
NEBL, FABP7, BIRC5, ALCAM, SMARCD2, ALDH5A1, RPS4Y1, DCXR, MAP2K6, COASY, CXADR, XPO7, LAMP3, WFDC1, PRKCA, BRCA1, CCDC47, SPARC, NUP85, MRPS7, DHX40, TYRP1, NME1, ABHD10, RPS6KA1,
NES, AMZ2, MRPL58, MTMR4, MUC16, CLDN8, ASH2L, CETN2, NTRK2, RETREG3, DNAJC7, ZNF652, PRKCQ, RCAN1, PCTP, PTPRZ1, PRPSAP1, ADAT1, ASCL1, RNASEH2A, SLC15A2, PLPBP, NBR1, SUB1, RGS10,
CEMIP, RXYLT1, EIF5A, IGFBP2, SELL, TDP1, TARBP1, MLX, UBE2J1, LIG1, EAF2, ECI2, NSF, LGALS13, ASF1B, HAUS4, TRIM14, SPON1, MAL, SHCBP1, SNX11, NPM3, SEL1L3, PCYOX1L, PRPF4,
GPM6A, TRMT2B, SDC1, H3-3B, SLC47A1, AK4, BAX, RPP40, ALDOC, UNG, SOSTDC1, NOL11, SV2A, KAT7, PADI2, TIPRL, ANXA6, TRIP13, RBM3, CRELD2, FCGBP, MOXD1, IMPDH2, CBR4, POPDC3,
SLC22A4, RFNG, CD59, RBM8A, ACP6, PCSK1N, FGFR3, FCN3, PDE4B, MSLN, DENND2B, NLRP2, SET, SORD, EIF1AY, MYH10, UQCRC2, EMX2, SMCO4, TACO1, DRC9, NIPSNAP1, NUDT21, B3GNT1, WDR76,
HPF1, HEY1, LY75, SPOCK2, DPYSL3, KRT13, ERLIN2, NPR3, MKS1, PSMC5, TK1, NUP37, SIVA1, RGCC, AQP3, HADHA, PRMT1, F12, CDC6, TCTN3, LRRN3, PRPF19, PTHLH, GEMIN2, GINS2,
BEX3, PSME3, MME, ORC1, SORL1, RCN2, LTA4H, HBB, LAPTM5, PUF60, GATD3, DDX42, ADGRE1, PITPNC1, KLK8, RUVBL1, IL10RB, ADD3, TBX2, RHOT1, RFC2, NEDD9, EXOSC9, PRIM1, ADAM28,
RMND1, CX3CL1, BNIP3L, SPCS3, BCL11A, NQO2, BACE2, FN3KRP, KLK10, IFT52, SUPT4H1, TTC19, LANCL1, POLE2, CEP70, ATP5PD, LRRC59, GART, DLST, BLMH, RBBP4, CENPX, MAGT1, U2AF1, CHEK2,
SLC35A5, PSMD13, ADSL, HMBS, CHEK1, ADORA2B, SLC5A6, DDHD2, MRPS27, DHFR, ADGRG6, PGAP4, FERMT1, PNPO, CD48, HSDL2, CLNS1A, CDCA4, EDN3, CD1E, COX15, RAD51, BLM, DHTKD1, LSM12,
ACP5, FDXR, PODXL, GTPBP8, APOC2, DCAF7, SRP72, NCAPD2, COPS7A, SLC25A12, LAGE3, MMP12, MBOAT2, CFAP298, ANOS1, GLO1, GSTZ1, FXN, COLEC11, SCNN1A, MIPEP, ABLIM1, NT5DC2, SKIC8

Link: https://ncbi.nlm.nih.gov/gene/80347
